CPC009 A549 6H-BRD-K49094915-10.0
Homo sapiens, Enrichr library LINCS L1000 Chem Pert

Set type: genes differentially expressed after treatment with a drug or compound
Resource: https://clue.io/

Up-regulated or higher (57):
- AAK1 (AP2 associated kinase 1)
- ABCA4 (ATP binding cassette subfamily A member 4)
- ABCG1 (ATP binding cassette subfamily G member 1)
- ABI2 (abl interactor 2)
- ACVR1 (activin A receptor type 1)
- ADAM10 (ADAM metallopeptidase domain 10)
- ADCY2 (adenylate cyclase 2)
- ADH5 (alcohol dehydrogenase 5 (class III), chi polypeptide)
- ANKRD12 (ankyrin repeat domain 12)
- AP3D1 (adaptor related protein complex 3 subunit delta 1)
- APC2 (APC regulator of Wnt signaling pathway 2)
- BIRC2 (baculoviral IAP repeat containing 2)
- BRAP (BRCA1 associated protein)
- BTBD2 (BTB domain containing 2)
- C5 (complement C5)
- CASP10 (caspase 10)
- CCT8L2 (chaperonin containing TCP1 subunit 8 like 2)
- CCZ1 (CCZ1 vacuolar protein trafficking and biogenesis associated)
- CD40 (CD40 molecule)
- CD81 (CD81 molecule)
- CDC42EP1 (CDC42 effector protein 1)
- CEP76 (centrosomal protein 76)
- CETN1 (centrin 1)
- CLN3 (CLN3 lysosomal/endosomal transmembrane protein, battenin)
- COLGALT2 (collagen beta(1-O)galactosyltransferase 2)
- COPZ2 (coat protein complex I subunit zeta 2)
- CUL9 (cullin 9)
- CYP2J2 (cytochrome P450 family 2 subfamily J member 2)
- DCAF11 (DDB1 and CUL4 associated factor 11)
- EP300 (EP300 lysine acetyltransferase)
- EPB41L1 (erythrocyte membrane protein band 4.1 like 1)
- ERAL1 (Era like 12S mitochondrial rRNA chaperone 1)
- FLJ42627 (uncharacterized LOC645644)
- GABBR2 (gamma-aminobutyric acid type B receptor subunit 2)
- GADD45B (growth arrest and DNA damage inducible beta)
- GHR (growth hormone receptor)
- GRN (granulin precursor)
- GTF2H3 (general transcription factor IIH subunit 3)
- ICA1 (islet cell autoantigen 1)
- MAIP1 (matrix AAA peptidase interacting protein 1)
- MAP4K5 (mitogen-activated protein kinase kinase kinase kinase 5)
- NAV2 (neuron navigator 2)
- NKAPD1 (NKAP domain containing 1)
- NTRK2 (neurotrophic receptor tyrosine kinase 2)
- OLFML2B (olfactomedin like 2B)
- PPARG (peroxisome proliferator activated receptor gamma)
- PPID (peptidylprolyl isomerase D)
- PTPN13 (protein tyrosine phosphatase non-receptor type 13)
- RAD50 (RAD50 double strand break repair protein)
- RAP1GAP (RAP1 GTPase activating protein)
- SLC25A4 (solute carrier family 25 member 4)
- STIMATE (STIM activating enhancer)
- TIPARP (TCDD inducible poly(ADP-ribose) polymerase)
- TLCD3A (TLC domain containing 3A)
- TLR5 (toll like receptor 5)
- TRIM13 (tripartite motif containing 13)
- ZWILCH (zwilch kinetochore protein)

Down-regulated or lower (20):
- ADRA1A (adrenoceptor alpha 1A)
- AOAH (acyloxyacyl hydrolase)
- C1orf35 (chromosome 1 open reading frame 35)
- CELSR3 (cadherin EGF LAG seven-pass G-type receptor 3)
- CNTNAP2 (contactin associated protein 2)
- CPN2 (carboxypeptidase N subunit 2)
- DAXX (death domain associated protein)
- DYNLT3 (dynein light chain Tctex-type 3)
- EED (embryonic ectoderm development)
- ENOPH1 (enolase-phosphatase 1)
- EXOG (exo/endonuclease G)
- FAM120A (family with sequence similarity 120 member A)
- HSPH1 (heat shock protein family H (Hsp110) member 1)
- IGHM (immunoglobulin heavy constant mu)
- IL16 (interleukin 16)
- KCNK15 (potassium two pore domain channel subfamily K member 15)
- KLHL21 (kelch like family member 21)
- MELK (maternal embryonic leucine zipper kinase)
- NR0B1 (nuclear receptor subfamily 0 group B member 1)
- PLEKHH3 (pleckstrin homology, MyTH4 and FERM domain containing H3)
